# MK2206

Organism: Homo sapiens
Source: Enrichr library Proteomics Drug Atlas 2023
Set type: proteins whose abundance changes after treatment with a compound
Resource: https://www.nature.com/articles/s41587-022-01539-0

Up-regulated or higher (148):
- MT1E (metallothionein 1E)
- PCSK9 (proprotein convertase subtilisin/kexin type 9)
- MVD (mevalonate diphosphate decarboxylase)
- SQLE (squalene epoxidase)
- ITM2B (integral membrane protein 2B)
- SLC16A6 (solute carrier family 16 member 6)
- FBXL20 (F-box and leucine rich repeat protein 20)
- DHRS2 (dehydrogenase/reductase 2)
- SLC49A4 (solute carrier family 49 member 4)
- SNCA (synuclein alpha)
- ERBB3 (erb-b2 receptor tyrosine kinase 3)
- ACVR1B (activin A receptor type 1B)
- DNASE1L1 (deoxyribonuclease 1 like 1)
- SREBF2 (sterol regulatory element binding transcription factor 2)
- LRP10 (LDL receptor related protein 10)
- SLC29A2 (solute carrier family 29 member 2)
- FGFBP1 (fibroblast growth factor binding protein 1)
- GINM1 (glycosylated integral membrane protein 1)
- FASN (fatty acid synthase)
- UGCG (UDP-glucose ceramide glucosyltransferase)
- PLPP3 (phospholipid phosphatase 3)
- TMT1A (thiol methyltransferase 1A)
- GRN (granulin precursor)
- IDI1 (isopentenyl-diphosphate delta isomerase 1)
- AREG (amphiregulin)
- COQ8A (coenzyme Q8A)
- SLC6A17 (solute carrier family 6 member 17)
- LPIN1 (lipin 1)
- F2RL1 (F2R like trypsin receptor 1)
- LYPD3 (LY6/PLAUR domain containing 3)
- F2R (coagulation factor II thrombin receptor)
- PLEKHB2 (pleckstrin homology domain containing B2)
- TNFRSF10D (TNF receptor superfamily member 10d)
- SCARB1 (scavenger receptor class B member 1)
- MAGI1 (membrane associated guanylate kinase, WW and PDZ domain containing 1)
- ACAT2 (acetyl-CoA acetyltransferase 2)
- BMPR1B (bone morphogenetic protein receptor type 1B)
- PTTG1IP (PTTG1 interacting protein)
- PAH (phenylalanine hydroxylase)
- SPINT2 (serine peptidase inhibitor, Kunitz type 2)
- LSS (lanosterol synthase)
- SLC38A2 (solute carrier family 38 member 2)
- TRIB1 (tribbles pseudokinase 1)
- TM7SF2 (transmembrane 7 superfamily member 2)
- DUSP4 (dual specificity phosphatase 4)
- KCNN4 (potassium calcium-activated channel subfamily N member 4)
- BMP4 (bone morphogenetic protein 4)
- GRB7 (growth factor receptor bound protein 7)
- DHCR7 (7-dehydrocholesterol reductase)
- DNAJC22 (DnaJ heat shock protein family (Hsp40) member C22)
- ITM2C (integral membrane protein 2C)
- SLC43A2 (solute carrier family 43 member 2)
- NCOA4 (nuclear receptor coactivator 4)
- DDR1 (discoidin domain receptor tyrosine kinase 1)
- NBR1 (NBR1 autophagy cargo receptor)
- TLE5 (TLE family member 5, transcriptional modulator)
- HMGCR (3-hydroxy-3-methylglutaryl-CoA reductase)
- IFNGR1 (interferon gamma receptor 1)
- TAX1BP1 (Tax1 binding protein 1)
- AKAP12 (A-kinase anchoring protein 12)
- DUSP6 (dual specificity phosphatase 6)
- SQSTM1 (sequestosome 1)
- ALDOC (aldolase, fructose-bisphosphate C)
- ERG28 (ergosterol biosynthesis 28 homolog)
- RNF149 (ring finger protein 149)
- MVK (mevalonate kinase)
- PDCD4 (programmed cell death 4)
- SC5D (sterol-C5-desaturase)
- IL6ST (interleukin 6 cytokine family signal transducer)
- PRXL2A (peroxiredoxin like 2A)
- PSAP (prosaposin)
- WIPI1 (WD repeat domain, phosphoinositide interacting 1)
- TGFBR1 (transforming growth factor beta receptor 1)
- ENPP5 (ectonucleotide pyrophosphatase/phosphodiesterase family member 5)
- MT1X (metallothionein 1X)
- SCNN1A (sodium channel epithelial 1 subunit alpha)
- IRF9 (interferon regulatory factor 9)
- SERPINE1 (serpin family E member 1)
- H1-0 (H1.0 linker histone)
- BMPR2 (bone morphogenetic protein receptor type 2)
- DEPTOR (DEP domain containing MTOR interacting protein)
- TMEM59 (transmembrane protein 59)
- CD63 (CD63 molecule)
- TSPAN5 (tetraspanin 5)
- TMEM185B (transmembrane protein 185B)
- SGMS2 (sphingomyelin synthase 2)
- TNFRSF1A (TNF receptor superfamily member 1A)
- GNE (glucosamine (UDP-N-acetyl)-2-epimerase/N-acetylmannosamine kinase)
- ABHD3 (abhydrolase domain containing 3, phospholipase)
- NDFIP2 (Nedd4 family interacting protein 2)
- MT2A (metallothionein 2A)
- SDCBP (syndecan binding protein)
- APP (amyloid beta precursor protein)
- FGFR1 (fibroblast growth factor receptor 1)
- MARF1 (meiosis regulator and mRNA stability factor 1)
- TSPAN3 (tetraspanin 3)
- MSMO1 (methylsterol monooxygenase 1)
- ACSS2 (acyl-CoA synthetase short chain family member 2)
- MAP1LC3B2 (microtubule associated protein 1 light chain 3 beta 2)
- PBXIP1 (PBX homeobox interacting protein 1)
- SPRY4 (sprouty RTK signaling antagonist 4)
- CALCOCO2 (calcium binding and coiled-coil domain 2)
- SCD (stearoyl-CoA desaturase)
- PLD3 (phospholipase D family member 3)
- ABTB1 (ankyrin repeat and BTB domain containing 1)
- RNF145 (ring finger protein 145)
- FAR1 (fatty acyl-CoA reductase 1)
- ARHGEF28 (Rho guanine nucleotide exchange factor 28)
- WNT16 (Wnt family member 16)
- SDR16C5 (short chain dehydrogenase/reductase family 16C member 5)
- TMEM200A (transmembrane protein 200A)
- FDPS (farnesyl diphosphate synthase)
- TNFRSF10B (TNF receptor superfamily member 10b)
- SLC17A5 (solute carrier family 17 member 5)
- FADS1 (fatty acid desaturase 1)
- MT1F (metallothionein 1F)
- PTPRS (protein tyrosine phosphatase receptor type S)
- MID1IP1 (MID1 interacting protein 1)
- MOSPD1 (motile sperm domain containing 1)
- APOB (apolipoprotein B)
- FDFT1 (farnesyl-diphosphate farnesyltransferase 1)
- CRIM1 (cysteine rich transmembrane BMP regulator 1)
- FGFR4 (fibroblast growth factor receptor 4)
- LDLR (low density lipoprotein receptor)
- BCL6 (BCL6 transcription repressor)
- CYP51A1 (cytochrome P450 family 51 subfamily A member 1)
- CTHRC1 (collagen triple helix repeat containing 1)
- ITPRIPL2 (ITPRIP like 2)
- SLC20A1 (solute carrier family 20 member 1)
- NSDHL (NAD(P) dependent 3-beta-hydroxysteroid dehydrogenase NSDHL)
- NRIP1 (nuclear receptor interacting protein 1)
- PPP1R15A (protein phosphatase 1 regulatory subunit 15A)
- GDA (guanine deaminase)
- NT5E (5'-nucleotidase ecto)
- DKK1 (dickkopf Wnt signaling pathway inhibitor 1)
- APOE (apolipoprotein E)
- NDFIP1 (Nedd4 family interacting protein 1)
- DHCR24 (24-dehydrocholesterol reductase)
- ELOVL6 (ELOVL fatty acid elongase 6)
- ACLY (ATP citrate lyase)
- HSD17B7 (hydroxysteroid 17-beta dehydrogenase 7)
- CAV1 (caveolin 1)
- APLP2 (amyloid beta precursor like protein 2)
- MMAB (metabolism of cobalamin associated B)
- IRS2 (insulin receptor substrate 2)
- MAFF (MAF bZIP transcription factor F)
- HMGCS1 (3-hydroxy-3-methylglutaryl-CoA synthase 1)
- TRIM2 (tripartite motif containing 2)

Down-regulated or lower (146):
- PROCR (protein C receptor)
- KNSTRN (kinetochore localized astrin (SPAG5) binding protein)
- ZUP1 (zinc finger containing ubiquitin peptidase 1)
- SCLT1 (sodium channel and clathrin linker 1)
- ARSG (arylsulfatase G)
- TPX2 (TPX2 microtubule nucleation factor)
- OBI1 (ORC ubiquitin ligase 1)
- PPTC7 (protein phosphatase targeting COQ7)
- GTSE1 (G2 and S-phase expressed 1)
- CLSPN (claspin)
- DEPDC7 (DEP domain containing 7)
- CDKN3 (cyclin dependent kinase inhibitor 3)
- MOCS2 (molybdenum cofactor synthesis 2)
- TMEM97 (transmembrane protein 97)
- AASS (aminoadipate-semialdehyde synthase)
- BUB1 (BUB1 mitotic checkpoint serine/threonine kinase)
- CUEDC2 (CUE domain containing 2)
- F3 (coagulation factor III, tissue factor)
- CCNB2 (cyclin B2)
- UBE2S (ubiquitin conjugating enzyme E2 S)
- MGMT (O-6-methylguanine-DNA methyltransferase)
- KNL1 (kinetochore scaffold 1)
- USPL1 (ubiquitin specific peptidase like 1)
- TOP2A (DNA topoisomerase II alpha)
- RAD51AP1 (RAD51 associated protein 1)
- ABCA13 (ATP binding cassette subfamily A member 13)
- RAP1GAP (RAP1 GTPase activating protein)
- ARHGAP19 (Rho GTPase activating protein 19)
- ZNF296 (zinc finger protein 296)
- ODC1 (ornithine decarboxylase 1)
- ZBTB7B (zinc finger and BTB domain containing 7B)
- CYTH3 (cytohesin 3)
- ZCCHC2 (zinc finger CCHC-type containing 2)
- CENPE (centromere protein E)
- PDSS1 (decaprenyl diphosphate synthase subunit 1)
- CILP2 (cartilage intermediate layer protein 2)
- SPDL1 (spindle apparatus coiled-coil protein 1)
- ID1 (inhibitor of DNA binding 1)
- KLK6 (kallikrein related peptidase 6)
- DONSON (DNA replication fork stabilization factor DONSON)
- SMTN (smoothelin)
- MEGF6 (multiple EGF like domains 6)
- RGS3 (regulator of G protein signaling 3)
- CCNF (cyclin F)
- G2E3 (G2/M-phase specific E3 ubiquitin protein ligase)
- SHCBP1 (SHC binding and spindle associated 1)
- KIF18A (kinesin family member 18A)
- HELLS (helicase, lymphoid specific)
- ACBD6 (acyl-CoA binding domain containing 6)
- SESN2 (sestrin 2)
- GMDS (GDP-mannose 4,6-dehydratase)
- TRIM16 (tripartite motif containing 16)
- FAM86B2 (family with sequence similarity 86 member B2)
- BMP1 (bone morphogenetic protein 1)
- CCDC138 (coiled-coil domain containing 138)
- ZNF503 (zinc finger protein 503)
- HNRNPU (heterogeneous nuclear ribonucleoprotein U)
- ZNF724 (zinc finger protein 724)
- PIGH (phosphatidylinositol glycan anchor biosynthesis class H)
- PLK1 (polo like kinase 1)
- CCNB1 (cyclin B1)
- BORA (BORA aurora kinase A activator)
- BCL2L12 (BCL2 like 12)
- MRPL55 (mitochondrial ribosomal protein L55)
- DNAH5 (dynein axonemal heavy chain 5)
- RIPK4 (receptor interacting serine/threonine kinase 4)
- TOB2 (transducer of ERBB2, 2)
- FBXO31 (F-box protein 31)
- TET2 (tet methylcytosine dioxygenase 2)
- IER2 (immediate early response 2)
- AURKA (aurora kinase A)
- MAGEA12 (MAGE family member A12)
- KIAA0753 (KIAA0753)
- CYTH1 (cytohesin 1)
- VAV1 (vav guanine nucleotide exchange factor 1)
- CCND3 (cyclin D3)
- ALKBH1 (alkB homolog 1, histone H2A dioxygenase)
- FBXO44 (F-box protein 44)
- TUBE1 (tubulin epsilon 1)
- PIM3 (Pim-3 proto-oncogene, serine/threonine kinase)
- ZNF175 (zinc finger protein 175)
- BUB1B (BUB1 mitotic checkpoint serine/threonine kinase B)
- MYNN (myoneurin)
- PSRC1 (proline and serine rich coiled-coil 1)
- RFK (riboflavin kinase)
- OIP5 (Opa interacting protein 5)
- ZNHIT3 (zinc finger HIT-type containing 3)
- SORT1 (sortilin 1)
- TTLL4 (tubulin tyrosine ligase like 4)
- PSAT1 (phosphoserine aminotransferase 1)
- NIPA2 (NIPA magnesium transporter 2)
- SACK1D (scaffolding CK1 anchoring protein D)
- MKLN1 (muskelin 1)
- SMIM26 (small integral membrane protein 26)
- CCNA1 (cyclin A1)
- SKP2 (S-phase kinase associated protein 2)
- SPNS1 (SPNS lysolipid transporter 1, lysophospholipid)
- WDR76 (WD repeat domain 76)
- SDC1 (syndecan 1)
- VDR (vitamin D receptor)
- STK17B (serine/threonine kinase 17b)
- TRMT2B (tRNA methyltransferase 2B)
- AEN (apoptosis enhancing nuclease)
- MINDY4 (MINDY lysine 48 deubiquitinase 4)
- CHAC2 (ChaC glutathione specific gamma-glutamylcyclotransferase 2)
- PTTG1 (PTTG1 regulator of sister chromatid separation, securin)
- DLGAP5 (DLG associated protein 5)
- RRM2 (ribonucleotide reductase regulatory subunit M2)
- AAGAB (alpha and gamma adaptin binding protein)
- MORC4 (MORC family CW-type zinc finger 4)
- SASS6 (SAS-6 centriolar assembly protein)
- KIF2C (kinesin family member 2C)
- SPAG5 (sperm associated antigen 5)
- CRYBG2 (crystallin beta-gamma domain containing 2)
- ZNF414 (zinc finger protein 414)
- KDM6B (lysine demethylase 6B)
- RRN3 (RNA polymerase I transcription factor RRN3)
- ENO1 (enolase 1)
- KIF22 (kinesin family member 22)
- CDC20 (cell division cycle 20)
- CLN5 (CLN5 lysosomal BMP synthase)
- ANTKMT (adenine nucleotide translocase lysine methyltransferase)
- EHF (ETS homologous factor)
- GPT2 (glutamic--pyruvic transaminase 2)
- UBR3 (ubiquitin protein ligase E3 component n-recognin 3)
- HSF2 (heat shock transcription factor 2)
- ARL16 (ARF like GTPase 16)
- CLCN5 (Cl-/H+ antiporter 5)
- FLCN (folliculin)
- DBF4 (DBF4-CDC7 kinase regulatory subunit)
- ASAH1 (N-acylsphingosine amidohydrolase 1)
- ZFP90 (ZFP90 zinc finger protein)
- ZWINT (ZW10 interacting kinetochore protein)
- SAPCD2 (suppressor APC domain containing 2)
- NES (nestin)
- LSM10 (LSM10, U7 small nuclear RNA associated)
- DHRS3 (dehydrogenase/reductase 3)
- CCN3 (cellular communication network factor 3)
- KIF20A (kinesin family member 20A)
- TCF3 (transcription factor 3)
- MIEN1 (migration and invasion enhancer 1)
- DIPK1B (divergent protein kinase domain 1B)
- PPP1R15B (protein phosphatase 1 regulatory subunit 15B)
- IPPK (inositol-pentakisphosphate 2-kinase)
- ANKRD52 (ankyrin repeat domain 52)
- MIS18A (MIS18 kinetochore protein A)
